# Adenine_SNU-423

Organism: Homo sapiens
Source: Harmonizome dataset Tahoe Therapeutics Tahoe 100M Perturbation Atlas
Set type: drug perturbation
Association: gene-drug perturbation associations by differential expression of gene following drug perturbation
Measurement: gene expression by RNA-seq

Adenine perturbation in SNU-423 cell line (Tahoe Therapeutics)

Increased expression (100):
- EEF2 (eukaryotic translation elongation factor 2)
- VEGFA (vascular endothelial growth factor A)
- IGFN1 (immunoglobulin like and fibronectin type III domain containing 1)
- SPARC (secreted protein acidic and cysteine rich)
- FTH1 (ferritin heavy chain 1)
- KCNMA1 (potassium calcium-activated channel subfamily M alpha 1)
- SFTPA2 (surfactant protein A2)
- SPTBN1 (spectrin beta, non-erythrocytic 1)
- HIVEP2 (HIVEP zinc finger 2)
- INTS6 (integrator complex subunit 6)
- ADM (adrenomedullin)
- EEF1A1 (eukaryotic translation elongation factor 1 alpha 1)
- COL5A1 (collagen type V alpha 1 chain)
- B2M (beta-2-microglobulin)
- HSP90B1 (heat shock protein 90 beta family member 1)
- NDRG1 (N-myc downstream regulated 1)
- APLP2 (amyloid beta precursor like protein 2)
- MACF1 (microtubule actin crosslinking factor 1)
- HDAC9 (histone deacetylase 9)
- SOD2 (superoxide dismutase 2)
- HSP90AB1 (heat shock protein 90 alpha family class B member 1)
- ZMIZ1 (zinc finger MIZ-type containing 1)
- RND3 (Rho family GTPase 3)
- P4HB (prolyl 4-hydroxylase subunit beta)
- PCBP2 (poly(rC) binding protein 2)
- PCLO (piccolo presynaptic cytomatrix protein)
- UGCG (UDP-glucose ceramide glucosyltransferase)
- SLC2A1 (solute carrier family 2 member 1)
- EPAS1 (endothelial PAS domain protein 1)
- MSN (moesin)
- DUSP10 (dual specificity phosphatase 10)
- FRMPD4 (FERM and PDZ domain containing 4)
- CALR (calreticulin)
- ZFP36L1 (ZFP36 like 1 zinc finger CCCH-type)
- NEDD4L (NEDD4 like E3 ubiquitin protein ligase)
- SQSTM1 (sequestosome 1)
- ERO1A (endoplasmic reticulum oxidoreductase 1 alpha)
- PLOD2 (procollagen-lysine,2-oxoglutarate 5-dioxygenase 2)
- BRD2 (bromodomain containing 2)
- P4HA1 (prolyl 4-hydroxylase subunit alpha 1)
- MLPH (melanophilin)
- PABPC1 (poly(A) binding protein cytoplasmic 1)
- C3 (complement C3)
- SMG1 (SMG1 nonsense mediated mRNA decay associated PI3K related kinase)
- CDH13 (cadherin 13)
- TSC22D2 (TSC22 domain family member 2)
- FMNL2 (formin like 2)
- EPB41L2 (erythrocyte membrane protein band 4.1 like 2)
- LDHA (lactate dehydrogenase A)
- YBX1 (Y-box binding protein 1)
- CANX (calnexin)
- FLNA (filamin A)
- IRS2 (insulin receptor substrate 2)
- BNIP3 (BCL2 interacting protein 3)
- RBCK1 (RANBP2-type and C3HC4-type zinc finger containing 1)
- HELZ (helicase with zinc finger)
- HMGA2 (high mobility group AT-hook 2)
- OSBPL8 (oxysterol binding protein like 8)
- FBXO32 (F-box protein 32)
- MYH9 (myosin heavy chain 9)
- SOX9 (SRY-box transcription factor 9)
- NAP1L1 (nucleosome assembly protein 1 like 1)
- HILPDA (hypoxia inducible lipid droplet associated)
- SPOCK1 (SPARC (osteonectin), cwcv and kazal like domains proteoglycan 1)
- PLIN2 (perilipin 2)
- COL6A3 (collagen type VI alpha 3 chain)
- EPS8 (EGFR pathway substrate 8, signaling adaptor)
- RYBP (RING1 and YY1 binding protein)
- HLA-A (major histocompatibility complex, class I, A)
- TNFAIP3 (TNF alpha induced protein 3)
- PPP1R15A (protein phosphatase 1 regulatory subunit 15A)
- OPTN (optineurin)
- TIMP2 (TIMP metallopeptidase inhibitor 2)
- CEP250 (centrosomal protein 250)
- LAMC1 (laminin subunit gamma 1)
- SPTAN1 (spectrin alpha, non-erythrocytic 1)
- DDIT3 (DNA damage inducible transcript 3)
- RACK1 (receptor for activated C kinase 1)
- CITED2 (Cbp/p300 interacting transactivator with ED-rich tail 2)
- VAC14 (VAC14 component of PIKFYVE complex)
- COL6A2 (collagen type VI alpha 2 chain)
- MYO10 (myosin X)
- SIPA1L1 (signal induced proliferation associated 1 like 1)
- PTPRJ (protein tyrosine phosphatase receptor type J)
- RNF213 (ring finger protein 213)
- HERC4 (HECT and RLD domain containing E3 ubiquitin protein ligase 4)
- POTEF (POTE ankyrin domain family member F)
- ABTB2 (ankyrin repeat and BTB domain containing 2)
- COL7A1 (collagen type VII alpha 1 chain)
- SNX3 (sorting nexin 3)
- TRA2A (transformer 2 alpha homolog)
- CRIM1 (cysteine rich transmembrane BMP regulator 1)
- STC2 (stanniocalcin 2)
- BACE2 (beta-secretase 2)
- HNRNPA1 (heterogeneous nuclear ribonucleoprotein A1)
- SLC2A3 (solute carrier family 2 member 3)
- ZHX2 (zinc fingers and homeoboxes 2)
- DEPP1 (DEPP autophagy regulator 1)
- TLE4 (TLE family member 4, transcriptional corepressor)
- RPS6 (ribosomal protein S6)

Decreased expression (100):
DCBLD2, NAMPT, VCL, FRMD4A, HIF1A, BICC1, PHLDB2, ELL2, TPT1, ZMYND8, MKI67, TPM4, IQCJ-SCHIP1, TFPI, STAT1, EDIL3, JMJD1C, KLF6, IL1RAPL1, GLIS3, PTPN12, CENPF, EXT1, OSMR, ITGB1,
THBS1, ARPC2, VIM, PGK1, FNDC3B, RTN4, RB1CC1, SBF2, CASK, ACSL4, ARL6IP1, TMSB10, TOP2A, CDCP1, TANC2, YWHAZ, PARP14, RPS24, SMYD3, SYAP1, NF1, CD44, IFI16, GAPDH, TXNRD1,
IMMP2L, KIF4A, RAI14, NFE2L2, FRMD5, HLA-B, DLG1, DIAPH3, IFI6, CLIC4, KLHL5, PTPN1, TUBB, RBM39, ATRX, ATXN1, AKAP12, HSPA5, MAP4, SERPINE1, ANLN, PALLD, RPL36A, RRBP1, MAPK8,
RPS21, NIPBL, SCD, RAD21, HDAC8, AP3B1, IQGAP1, KLF7, P4HA2, PTMA, ANKRD12, ZBTB20, TM9SF3, TMEM41B, ARFGEF2, TAS2R14, TRIO, RASA2, ZFAND3, CEP95, ASPM, CAB39, MT2A, CD2AP, IL1RAP
